Belumosudil (mesylate)_SW 900
Homo sapiens, Harmonizome dataset Tahoe Therapeutics Tahoe 100M Perturbation Atlas

Belumosudil (mesylate) perturbation in SW 900 cell line (Tahoe Therapeutics)

Set type: drug perturbation
Association: gene-drug perturbation associations by differential expression of gene following drug perturbation
Measurement: gene expression by RNA-seq

Increased expression (100):
CRIM1, CXCL8, HSPA5, INTS6, SLC5A3, SEMA4A, ZSWIM6, HIVEP2, NPM1, HERC4, GOLGA4, CTBP2, ERO1B, ANKRD28, GBE1, SUCO, FAM13A, RFX2, UBC, PLOD2, SLC2A1, FAT1, ESYT2, SIRT1, HSP90B1,
PDIA4, FGF18, NEDD4L, DOCK5, FHIP1A, RABGEF1, SPTAN1, CD109, LRRC23, SGMS2, COG6, ABTB2, ANKRD17, TRIO, ATF6, POLR2A, TTC3, UAP1, HSPH1, FOSB, PAPOLA, POU2F2, SRP54, PEAK1, FAM107B,
BIRC6, AFF1, DNAJC3, QKI, CDK13, ASCC3, RPRD2, HSPA1A, NKTR, ARIH1, YTHDC1, RNF145, TIPARP, MCTP1, DNAJC1, COG5, SIK2, FNIP1, TBCA, PICALM, MMAB, DSCAM, RALGPS2, EMP1, BHLHE40,
SIK3, HOOK2, NFATC2, GFPT1, HILPDA, LHFPL2, LARP1B, ZNF638, SMOC1, PPP6R3, SLC9A1, DNAJA1, NBAS, PPP1CB, RAB40C, LGMN, FMNL2, SLC2A3, DYRK3, CPEB2, CSPP1, POFUT4, NOP58, RPL4, AGO3

Decreased expression (100):
FN1 GAPDH CYP1B1 PTGS2 ASPH NRG1 TMSB10 HMGA2 IFI27 MT2A S100A6 VCL ITGA1 VIM TMSB4X TMEM156 B2M SQSTM1 PTMA HLA-B NAMPT SYT1 IFI16 MAP1B NUCKS1
OSMR SFTPA2 ETV1 STAT1 HMGA1 GLIS3 EXT1 HIF1A NRP1 SOX4 KLHL5 FTL TPI1 ENO2 DCBLD2 NTN4 RPL35A LY6E ABCA1 S100A10 MKI67 ACTG1 ITGA2 EGR1 ENO1
ZC3HAV1 ZBTB20 ZFP36L1 CENPF PGK1 YWHAZ IFI6 HIPK2 MYH9 CDH11 TXNRD1 ARPC2 PHLDA1 RTN4 RPS21 CANX KCNQ5 TSC22D1 ETV6 LOC102724023 TXNIP EIF1 RNF213 ZMYND8 CALM2
LMNA SFRP1 LOC112694756 DDX5 CD44 TPT1 RBPJ RUNX2 TPM4 SCD TOP2A AHR TNNC1 MX2 SLC20A1 POTEF LDHA PRRC2C RPL11 WDR1 HLA-A NT5E S100A9 CBX3 ITGA3
